Ouabain (Octahydrate)_NCI-H1573
Homo sapiens, Harmonizome dataset Tahoe Therapeutics Tahoe 100M Perturbation Atlas

Ouabain (Octahydrate) perturbation in NCI-H1573 cell line (Tahoe Therapeutics)

Set type: drug perturbation
Association: gene-drug perturbation associations by differential expression of gene following drug perturbation
Measurement: gene expression by RNA-seq

Increased expression (100):
GAPDH SPAG9 TOP1 EGR1 MCL1 ARIH1 MCTP1 CCNL1 NFKB1 GLS2 UVRAG HIVEP2 DSCAM INTS6 SQSTM1 NR4A2 USP36 DENND4A KDM6A USP9X RAB7A HMGCS1 HOMER1 JMJD1C ELL2
CAMTA1 REL CXCL8 RAP1B ARL5B ABTB2 TSC22D2 CPEB2 CNOT1 HBP1 NFKBIA OGT PER1 KMT2E ESYT2 OSBPL8 SMG1 UBC BRD2 HNRNPA2B1 GPHN PTMA BIRC3 ANKRD10 RLF
GULP1 AFTPH ELOVL7 SOD2 USP34 VMP1 NFAT5 PCBP2 RPS6KA3 RPL31 SLC25A26 NPC1 HNRNPH1 NAP1L1 RPL37A HSP90AB1 MAP7 ABL2 DDX5 ELF3 ARL8B HELZ CYLD NSUN6 PAPOLA
H1-0 SNX9 FOSB KIAA1217 NDRG1 PHLDA1 GPATCH2L SLCO4A1 FDPS GRB10 CAPZA2 MORF4L2 ANXA1 RBM39 AP1G1 PNPLA8 PTPRJ JUN BTAF1 CDKN2A ATP13A3 ALCAM GPCPD1 RPS8 NABP1

Decreased expression (100):
EGFR, TXNRD1, ASPH, ERO1A, THSD4, CAV1, MT2A, PTPRM, GCLC, HSP90B1, AKR1C1, EFNA5, LMO7, FAM13A, AHNAK, TMSB10, LGALS12, DOCK5, ACSL3, SLTM, LPP, CDCP1, OSMR, LAMA4, SHANK2,
NGLY1, SMAD3, ITGB1, HILPDA, HDLBP, BTG1, LRBA, MGST1, ERRFI1, AGAP1, TBC1D22A, SRGAP1, S100A11, RAB27B, GRAMD1B, DSPP, TMEM165, MAML3, IGFBP3, PDE4D, NPAS2, BZW1, RALGAPA2, PTPN12, TMTC2,
BRWD3, MYL12A, HSPA5, ATP1B1, ACTR2, SCEL, MYL12B, NCOA3, CANX, RAB10, SDC1, BRWD1, ARHGAP32, FOXP1, ZBTB20, FTH1, P4HA1, MYO1B, MYOF, BIRC6, DYNC1H1, TNRC6B, RNF213, SMYD3, LGR4,
PATJ, FTL, BCAR3, CCND1, ZMYND8, SIPA1L1, PRKCA, GPAT3, CTNND1, RICTOR, RIMS2, KRT18, IGF1R, SON, SBF2, PARP14, EPAS1, ZC3H11A, S100A10, TES, DDX17, FLNB, TRAPPC9, EHBP1, GPRC5A
